Organism: Homo sapiens
Source: Enrichr library LINCS L1000 Chem Pert
Set type: genes differentially expressed after treatment with a drug or compound
Resource: https://clue.io/

Up-regulated or higher (69):
- AAK1 (AP2 associated kinase 1)
- AASS (aminoadipate-semialdehyde synthase)
- ACTG1 (actin gamma 1)
- ACTL7B (actin like 7B)
- ACTL8 (actin like 8)
- ADCY1 (adenylate cyclase 1)
- ADCYAP1 (adenylate cyclase activating polypeptide 1)
- AGO2 (argonaute RISC catalytic component 2)
- APMAP (adipocyte plasma membrane associated protein)
- APOE (apolipoprotein E)
- ARHGAP28 (Rho GTPase activating protein 28)
- ARPC2 (actin related protein 2/3 complex subunit 2)
- ATN1 (atrophin 1)
- ATP2B1 (ATPase plasma membrane Ca2+ transporting 1)
- ATP5MG (ATP synthase membrane subunit g)
- ATXN2L (ataxin 2 like)
- BAZ2A (bromodomain adjacent to zinc finger domain 2A)
- BCR (BCR activator of RhoGEF and GTPase)
- CASP1 (caspase 1)
- CCL18 (C-C motif chemokine ligand 18)
- CCL5 (C-C motif chemokine ligand 5)
- CDC14B (cell division cycle 14B)
- CDH3 (cadherin 3)
- CEP72 (centrosomal protein 72)
- CEP76 (centrosomal protein 76)
- CFAP68 (cilia and flagella associated protein 68)
- CFH (complement factor H)
- CPD (carboxypeptidase D)
- CTBS (chitobiase)
- CYLD (CYLD lysine 63 deubiquitinase)
- DNAI2 (dynein axonemal intermediate chain 2)
- DNTTIP2 (deoxynucleotidyltransferase terminal interacting protein 2)
- DPM2 (dolichyl-phosphate mannosyltransferase subunit 2, regulatory)
- DTNB (dystrobrevin beta)
- EHMT1 (euchromatic histone lysine methyltransferase 1)
- EIF4B (eukaryotic translation initiation factor 4B)
- EPB41L2 (erythrocyte membrane protein band 4.1 like 2)
- EPS8L1 (EPS8 signaling adaptor L1)
- ERLIN1 (ER lipid raft associated 1)
- ESR1 (estrogen receptor 1)
- FYN (FYN proto-oncogene, Src family tyrosine kinase)
- GAA (alpha glucosidase)
- GTF2H2B (general transcription factor IIH subunit 2B (pseudogene))
- HEY1 (hes related family bHLH transcription factor with YRPW motif 1)
- HRC (histidine rich calcium binding protein)
- HS2ST1 (heparan sulfate 2-O-sulfotransferase 1)
- HTR5A (5-hydroxytryptamine receptor 5A)
- ID4 (inhibitor of DNA binding 4)
- IKBKE (inhibitor of nuclear factor kappa B kinase subunit epsilon)
- ITGB2 (integrin subunit beta 2)
- JPT2 (Jupiter microtubule associated homolog 2)
- KCNQ2 (potassium voltage-gated channel subfamily Q member 2)
- MBNL1 (muscleblind like splicing regulator 1)
- MLNR (motilin receptor)
- NEMP1 (nuclear envelope integral membrane protein 1)
- NUSAP1 (nucleolar and spindle associated protein 1)
- OGT (O-linked N-acetylglucosamine (GlcNAc) transferase)
- OR2W1 (olfactory receptor family 2 subfamily W member 1)
- OTOF (otoferlin)
- PIK3R3 (phosphoinositide-3-kinase regulatory subunit 3)
- PLCE1 (phospholipase C epsilon 1)
- PSMB10 (proteasome 20S subunit beta 10)
- PWP1 (PWP1 homolog, endonuclein)
- RRAGA (Ras related GTP binding A)
- SH3BP5 (SH3 domain binding protein 5)
- SLC5A6 (solute carrier family 5 member 6)
- STK10 (serine/threonine kinase 10)
- STUM (stum, mechanosensory transduction mediator homolog)
- STX1A (syntaxin 1A)

Down-regulated or lower (39):
ABCC6, ABR, ACOX1, ACTR5, ADGRA2, ADK, AGGF1, ALDH3B1, ANKRD12, AP3S2, APOE, APOOL, APRT, ASF1B, ATXN2L, B4GALT7, BMP3, CALCRL, CAPN1, CASKIN2, CD164, CD3G, CD81, CLN3, CTTN,
DPT, DYRK2, EIF3A, EP300, FAM120A, GPATCH8, HSPA1A, ICAM3, KRT10, MTERF3, NRG1, PCDH1, TERF2IP, TIMELESS

Gene list: CPC017 HEPG2 6H-ic 261-10.0
